Anpirtoline
Homo sapiens, Enrichr library LINCS L1000 Chem Pert Consensus Sigs

Set type: genes differentially expressed after treatment with a drug or compound
Resource: https://maayanlab.cloud/sigcom-lincs/#/Download

Up-regulated or higher (248):
ABCA8, ABCC5, ABHD2, ABLIM1, ACTG2, ADA, ADAMTS1, AKAP12, AKR1B1, ALDH1A2, ALDH3A1, AMACR, AMDHD2, ANXA1, AP2M1, APEX1, ARHGEF3, ARL5A, ASRGL1, ATP1A2, ATP6V0E2, ATR, BHLHE41, BIN1, BMPR1A,
BUB3, C1QTNF3, C1R, C1S, C3, CALHM2, CANT1, CAPN2, CD14, CDH2, CDH6, CDK6, CEP55, CHI3L1, CHL1, CHN2, CIAPIN1, CLDN10, CLEC2B, CLIP3, COL4A2, COLEC12, CPS1, CPSF1, CPVL,
CRYBG3, CTNNA2, CTSW, CX3CR1, CXCL1, CXCL5, CYBA, CYBB, CYP1B1, DAAM1, DHRS3, DLD, DLG5, DOK5, DST, DYNC1LI2, EDN3, EIF5B, ELOVL2, ELP1, EMC2, EMX2, ENG, EPB41L3, ESR1,
ETV5, FBP1, FCN1, FGL2, FLNC, FOXF1, FZD10, FZD2, FZD6, G0S2, GALNT10, GALNT12, GATM, GNE, GOLGA8A, GOLM1, GOLT1B, GPATCH8, GPR37, GRIA2, HBB, HLTF, HMG20B, HOXB7, HSPA1A,
IFI16, IFRD2, IGFBP5, IL6, IRAK1, ITGB2, KANK1, KCND3, KCTD12, KRAS, KRT7, LAMA4, LANCL1, LAP3, LAT2, LCN2, LGALS1, LMO2, LRIG1, LTF, LYPD1, LYZ, MAN2A1, MCUB, MED1,
MEOX2, MGAT4A, MGLL, MGP, MLXIP, MMP7, MOXD1, MPDZ, MPPED2, MSL1, MUC16, MUC5B, MYCN, NACC2, NAE1, NCAM1, NEK2, NFASC, NFATC3, NOL8, NOVA1, NPAS3, NR1D2, ODAM, OPHN1,
OXA1L, OXTR, P4HTM, PARP2, PAX6, PBX1, PCDH9, PDZK1, PDZK1IP1, PEX11B, PITPNC1, PLBD1, PLEKHA5, PLPP3, PLTP, PMP2, PODXL, PRKCA, PROM1, PSAT1, PSIP1, PSMC2, PSMD2, PTCH1, PTGES,
PTPRD, PYROXD1, RARRES1, RBP1, REG3A, REXO2, RGS2, RHOBTB3, RNFT2, RPS6KA1, S100A11, S100A12, S100A6, SACS, SALL1, SASH3, SCG5, SCGB2A1, SCGB2A2, SEC16A, SERPINA3, SERPINA5, SERPINB4, SFRP1, SGPL1,
SLC26A2, SLC2A10, SLC38A6, SLC39A8, SLC47A1, SLC4A4, SLF2, SNCAIP, SOAT1, SOBP, SPCS3, SRGN, SUV39H1, SYNM, TCN1, TFF1, TFF3, TFPI, TFPI2, TGFBI, TGFBR3, TGM2, TIMM9, TLK1, TM9SF3,
TMEM100, TNC, TNFAIP2, TNFSF10, TNPO1, TPBG, TRIM44, TRIM8, TRIP6, TRPM3, TRPS1, TSEN2, TXNDC9, UBE2A, UCP2, VIM, VPS28, WNT5A, ZBTB38, ZDHHC6, ZEB1, ZIC1, ZW10

Down-regulated or lower (247):
ABCC1, ACOT7, ACTA1, ADIRF, AEBP1, AIDA, ALDH5A1, ALPL, ANK3, ANKRD28, ANXA4, APOBEC3B, AREG, ARHGAP29, ARNT2, ARPP19, ASPN, ATF3, ATP1A1, BTG3, BZW2, CAV1, CBX1, CCK, CCL20,
CCNG2, CD200, CD99, CDH1, CDK4, CDKN1A, CEACAM6, CES1, CFD, CHIC2, CHN1, CKB, CKM, CLDN1, CLEC3B, CNN3, COCH, COL10A1, COL11A1, COL5A2, COMP, CPA3, CPE, CRABP1, CRELD2,
CTNNB1, CTSK, CXCL10, CXCL13, CXCL2, CXCL9, CYCS, CYFIP2, CYP4B1, DDIT3, DNMT3A, DYSF, EFNA1, EIF1AY, EIF2S3, ENO3, ENPP2, ENTPD1, EPCAM, EPPK1, EREG, ESRP1, F2RL1, FCGRT, FERMT1,
FGFR2, FILIP1L, FKBP1A, FN1, FST, FTH1, FZD5, GADD45A, GCH1, GLS, GLS2, GPRC5C, GPX2, GPX3, GRP, GSTA1, GUCY1A1, GULP1, HACD1, HAL, HDAC9, HIC2, HIRA, HMOX1, HNRNPA3,
HPCAL1, HPGD, ID1, IFI27, IFI6, IFIT2, IGSF3, IKZF1, INHBA, INHBB, IRAK3, IRF7, ISG15, ISG20, ITPR3, IVNS1ABP, JAG1, JMJD6, KCNMA1, KLF10, KLK10, KRT13, KRT19, KRT5, LAPTM4B,
LEPROTL1, LMCD1, LPL, LRRC15, MAGEA3, MAGEA6, MALL, MAPK1, MAPKAPK3, MARCKSL1, MED17, MICAL2, MS4A1, MXRA5, MYL1, MYO1B, NBL1, NEDD9, NETO2, NFE2L3, NGRN, NLRP2, NPR3, NSFL1C, NSG1,
NXN, NXT1, ODC1, OLFML2A, OPN3, OSBPL10, P4HA1, PACSIN2, PANK2, PCDH17, PCSK6, PDE2A, PEG10, PELI1, PER1, PHLDA1, PHLDA2, PIK3CA, PKP1, PLA2G4A, PLS3, PLVAP, PMM2, PPP1CB, PRELP,
PRKCZ, PRNP, PRPS2, PRSS3, PSMF1, PYCARD, PYGB, RAB21, RANBP1, RAPGEF5, RFNG, RGCC, RIMS3, RIN2, RIPOR2, RNASE1, RNF138, RPS26, RPS4Y1, RRAS, RRAS2, RSAD2, S100A2, SCNN1A, SCPEP1,
SERPINF1, SERPINI1, SIK1, SINHCAF, SLC19A2, SLC38A2, SLC3A1, SLCO4A1, SNAI2, SNX11, SPINT2, SPRR1A, STAP1, STAP2, STC2, STK26, STX7, SYNGR3, TENT5A, TFAP2A, TGFBR2, THBS2, THY1, TIMP3, TM2D3,
TMBIM1, TMEM131L, TMEM230, TMEM50B, TMT1A, TNFSF4, TNNC1, TNNT1, TOB1, TPSAB1, TPSB2, TSPAN4, TSPAN7, TTN, TXNIP, VEGFA, VIL1, VSNL1, WFDC1, ZBTB16, ZNF165, ZNF395
